CPC008 A549 6H-ncgc00182393-01-10.0
Homo sapiens, Enrichr library LINCS L1000 Chem Pert

Set type: genes differentially expressed after treatment with a drug or compound
Resource: https://clue.io/

Up-regulated or higher (88):
- CACTIN (cactin, spliceosome C complex subunit)
- AQP1 (aquaporin 1 (Colton blood group))
- GLUL (glutamate-ammonia ligase)
- BSPRY (B-box and SPRY domain containing)
- CDK16 (cyclin dependent kinase 16)
- BCL10 (BCL10 immune signaling adaptor)
- PHGDH (phosphoglycerate dehydrogenase)
- HAUS5 (HAUS augmin like complex subunit 5)
- SLC5A6 (solute carrier family 5 member 6)
- TRIM13 (tripartite motif containing 13)
- NREP (neuronal regeneration related protein)
- C2orf72 (chromosome 2 open reading frame 72)
- ARHGEF3 (Rho guanine nucleotide exchange factor 3)
- PRPF18 (pre-mRNA processing factor 18)
- KIF5C (kinesin family member 5C)
- TAF4 (TATA-box binding protein associated factor 4)
- REEP5 (receptor accessory protein 5)
- BMP7 (bone morphogenetic protein 7)
- DICER1 (dicer 1, ribonuclease III)
- FBXL12 (F-box and leucine rich repeat protein 12)
- MELK (maternal embryonic leucine zipper kinase)
- CYP1A2 (cytochrome P450 family 1 subfamily A member 2)
- BCKDK (branched chain keto acid dehydrogenase kinase)
- APEH (acylaminoacyl-peptide hydrolase)
- TCF12 (transcription factor 12)
- GJB3 (gap junction protein beta 3)
- CDH3 (cadherin 3)
- ARSD (arylsulfatase D)
- KRIT1 (KRIT1 ankyrin repeat containing)
- HNF4A (hepatocyte nuclear factor 4 alpha)
- RITA1 (RBPJ interacting and tubulin associated 1)
- PDE4DIP (phosphodiesterase 4D interacting protein)
- ERG (ETS transcription factor ERG)
- CBX3 (chromobox 3)
- GULP1 (GULP PTB domain containing engulfment adaptor 1)
- PTK2B (protein tyrosine kinase 2 beta)
- HCG4B (HLA complex group 4B)
- ARHGAP35 (Rho GTPase activating protein 35)
- GSTZ1 (glutathione S-transferase zeta 1)
- MAN2B1 (mannosidase alpha class 2B member 1)
- DBH (dopamine beta-hydroxylase)
- NPC1 (NPC intracellular cholesterol transporter 1)
- HLTF (helicase like transcription factor)
- G6PC2 (glucose-6-phosphatase catalytic subunit 2)
- CGREF1 (cell growth regulator with EF-hand domain 1)
- HSPH1 (heat shock protein family H (Hsp110) member 1)
- ITGA4 (integrin subunit alpha 4)
- UBE2C (ubiquitin conjugating enzyme E2 C)
- NOS3 (nitric oxide synthase 3)
- TLCD3A (TLC domain containing 3A)
- HLF (HLF transcription factor, PAR bZIP family member)
- PTBP2 (polypyrimidine tract binding protein 2)
- CCL25 (C-C motif chemokine ligand 25)
- ANXA11 (annexin A11)
- BEX4 (brain expressed X-linked 4)
- HSP90B1 (heat shock protein 90 beta family member 1)
- APOE (apolipoprotein E)
- HEMK1 (HemK methyltransferase 1, mitochondrial release factors N(5)-glutamine)
- CH25H (cholesterol 25-hydroxylase)
- NOTCH1 (notch receptor 1)
- CDK10 (cyclin dependent kinase 10)
- ATP6V1E1 (ATPase H+ transporting V1 subunit E1)
- FBXW10B (F-box and WD repeat domain containing 10B)
- CLCNKB (chloride voltage-gated channel Kb)
- C11orf71 (chromosome 11 open reading frame 71)
- CRY2 (cryptochrome circadian regulator 2)
- IGHM (immunoglobulin heavy constant mu)
- CD6 (CD6 molecule)
- XK (X-linked Kx blood group antigen, Kell and VPS13A binding protein)
- MNAT1 (MNAT1 component of CDK activating kinase)
- HNF4G (hepatocyte nuclear factor 4 gamma)
- IFNA14 (interferon alpha 14)
- GAA (alpha glucosidase)
- ATP1A1 (ATPase Na+/K+ transporting subunit alpha 1)
- CNOT8 (CCR4-NOT transcription complex subunit 8)
- ISYNA1 (inositol-3-phosphate synthase 1)
- APOBEC3A (apolipoprotein B mRNA editing enzyme catalytic subunit 3A)
- PHKB (phosphorylase kinase regulatory subunit beta)
- TCERG1 (transcription elongation regulator 1)
- AP2S1 (adaptor related protein complex 2 subunit sigma 1)
- DNAH3 (dynein axonemal heavy chain 3)
- STIMATE (STIM activating enhancer)
- ITIH3 (inter-alpha-trypsin inhibitor heavy chain 3)
- DEFB1 (defensin beta 1)
- ZNF586 (zinc finger protein 586)
- IFI44L (interferon induced protein 44 like)
- SCARB1 (scavenger receptor class B member 1)
- C5 (complement C5)

Down-regulated or lower (64):
ABCA1 ADCK2 ADSL AFF3 ALDH3B1 APMAP ARHGAP25 ASB4 ASGR1 ATP8B4 B3GALT1 BMAL1 BMP7 CALM1 CASKIN2 CDC14A CDC14B CNIH1 CPNE6 CPOX CTRB2 DAXX DNAJC1 ECPAS EGFR
ENOPH1 ENPP1 FKBP4 FRMPD4 GUF1 HESX1 HLA-DRA IL16 IQCH KIAA0319L KIF14 LHX1 LPCAT4 LPGAT1 LRIT1 MBNL1 NR2E3 OSGIN1 P2RY14 PLPP3 PPIB PPIC PPID PTPN13 PVALB
PVR RAC2 RBCK1 RBM34 RNMT RXYLT1 SERPINA6 SGCB SPEN STAT5B TMEM230 TOX4 USP14 XBP1
